Organism: Homo sapiens
Source: Harmonizome dataset Carcinogenome Chemical Perturbation Carcinogenicity Signatures
Set type: small molecule perturbation
Association: gene-small molecule perturbation associations by differential expression of gene following small molecule perturbation
Measurement: gene expression by L1000 assay

Increased expression (29):
- GPER1 (G protein-coupled estrogen receptor 1)
- E2F2 (E2F transcription factor 2)
- ADRB2 (adrenoceptor beta 2)
- MAMLD1 (mastermind like domain containing 1)
- INPP4B (inositol polyphosphate-4-phosphatase type II B)
- PPARG (peroxisome proliferator activated receptor gamma)
- CBR3 (carbonyl reductase 3)
- KCNK1 (potassium two pore domain channel subfamily K member 1)
- PRR15L (proline rich 15 like)
- CSK (C-terminal Src kinase)
- RELB (RELB proto-oncogene, NF-kB subunit)
- CHMP6 (charged multivesicular body protein 6)
- IDE (insulin degrading enzyme)
- SNAP25 (synaptosome associated protein 25)
- MLLT11 (MLLT11 transcription factor 7 cofactor)
- CHN1 (chimerin 1)
- IKBKE (inhibitor of nuclear factor kappa B kinase subunit epsilon)
- EVL (Enah/Vasp-like)
- CASP10 (caspase 10)
- MAP7 (microtubule associated protein 7)
- GATA3 (GATA binding protein 3)
- LOC122526780 (uncharacterized LOC122526780)
- TBXA2R (thromboxane A2 receptor)
- NTRK2 (neurotrophic receptor tyrosine kinase 2)
- ECD (ecdysoneless cell cycle regulator)
- IGSF1 (immunoglobulin superfamily member 1)
- PTH2R (parathyroid hormone 2 receptor)
- SOCS2 (suppressor of cytokine signaling 2)
- CTNNA2 (catenin alpha 2)

Decreased expression (24):
- PCNA (proliferating cell nuclear antigen)
- MRPS2 (mitochondrial ribosomal protein S2)
- ZNF586 (zinc finger protein 586)
- IARS2 (isoleucyl-tRNA synthetase 2, mitochondrial)
- ITGAE (integrin subunit alpha E)
- CDKN1B (cyclin dependent kinase inhibitor 1B)
- ZDHHC6 (zDHHC palmitoyltransferase 6)
- WASHC4 (WASH complex subunit 4)
- CASP7 (caspase 7)
- GDF15 (growth differentiation factor 15)
- DNAJA3 (DnaJ heat shock protein family (Hsp40) member A3)
- POLR2I (RNA polymerase II subunit I)
- ST6GALNAC2 (ST6 N-acetylgalactosaminide alpha-2,6-sialyltransferase 2)
- CAB39 (calcium binding protein 39)
- RNF167 (ring finger protein 167)
- OXA1L (OXA1L mitochondrial inner membrane insertase)
- ZNF761 (zinc finger protein 761)
- SLC35F2 (solute carrier family 35 member F2)
- FBXL12 (F-box and leucine rich repeat protein 12)
- ZNF587B (zinc finger protein 587B)
- ZNF304 (zinc finger protein 304)
- EGF (epidermal growth factor)
- VAPA (VAMP associated protein A)
- PRPF4 (pre-mRNA splicing tri-snRNP complex factor PRPF4)

Gene list: CRCGN012_HEPG2_24H:H13
scopolamine hydrobromide tri-hydrate 40.0 um perturbation at 24 h in HEPG2 (Carcinogenome)
